Gene list: LJP007 HEPG2 24H-AZD4547-10
Species: Homo sapiens
Database: Enrichr library LINCS L1000 Chem Pert
Set type: genes differentially expressed after treatment with a drug or compound
Resource: https://clue.io/

Up-regulated or higher (85):
- TMPRSS3 (transmembrane serine protease 3)
- SC5D (sterol-C5-desaturase)
- GALNT12 (polypeptide N-acetylgalactosaminyltransferase 12)
- HTATIP2 (HIV-1 Tat interactive protein 2)
- CRABP1 (cellular retinoic acid binding protein 1)
- IL6ST (interleukin 6 cytokine family signal transducer)
- SPTLC2 (serine palmitoyltransferase long chain base subunit 2)
- P4HTM (prolyl 4-hydroxylase, transmembrane)
- CLDN10 (claudin 10)
- PDZK1IP1 (PDZK1 interacting protein 1)
- ATP2A2 (ATPase sarcoplasmic/endoplasmic reticulum Ca2+ transporting 2)
- RBM47 (RNA binding motif protein 47)
- NIBAN1 (niban apoptosis regulator 1)
- PLA1A (phospholipase A1 member A)
- LDLR (low density lipoprotein receptor)
- NSDHL (NAD(P) dependent 3-beta-hydroxysteroid dehydrogenase NSDHL)
- ABCB1 (ATP binding cassette subfamily B member 1)
- SPINT1 (serine peptidase inhibitor, Kunitz type 1)
- FADS1 (fatty acid desaturase 1)
- CBS (cystathionine beta-synthase)
- DUSP3 (dual specificity phosphatase 3)
- MAFF (MAF bZIP transcription factor F)
- ZMYND8 (zinc finger MYND-type containing 8)
- VCL (vinculin)
- RGS1 (regulator of G protein signaling 1)
- SAT1 (spermidine/spermine N1-acetyltransferase 1)
- SLC1A1 (solute carrier family 1 member 1)
- ZNF652 (zinc finger protein 652)
- RAP1GAP (RAP1 GTPase activating protein)
- NNMT (nicotinamide N-methyltransferase)
- RDH11 (retinol dehydrogenase 11)
- CAVIN2 (caveolae associated protein 2)
- LRP10 (LDL receptor related protein 10)
- MFAP5 (microfibril associated protein 5)
- GREM1 (gremlin 1, DAN family BMP antagonist)
- TM4SF1 (transmembrane 4 L six family member 1)
- BEX3 (brain expressed X-linked 3)
- CORO1C (coronin 1C)
- PDLIM5 (PDZ and LIM domain 5)
- PELI2 (pellino E3 ubiquitin protein ligase family member 2)
- TFPI (tissue factor pathway inhibitor)
- TXNRD1 (thioredoxin reductase 1)
- TGM2 (transglutaminase 2)
- AGTR1 (angiotensin II receptor type 1)
- ERBB3 (erb-b2 receptor tyrosine kinase 3)
- GLRX (glutaredoxin)
- MAP1LC3B (microtubule associated protein 1 light chain 3 beta)
- AAK1 (AP2 associated kinase 1)
- STOM (stomatin)
- HMGCS1 (3-hydroxy-3-methylglutaryl-CoA synthase 1)
- MEIS1 (Meis homeobox 1)
- IGF2BP3 (insulin like growth factor 2 mRNA binding protein 3)
- SLC44A4 (solute carrier family 44 member 4)
- CD163 (CD163 molecule)
- IDS (iduronate 2-sulfatase)
- FBXO11 (F-box protein 11)
- RUNX3 (RUNX family transcription factor 3)
- CTSL (cathepsin L)
- SPATA20 (spermatogenesis associated 20)
- MAP1B (microtubule associated protein 1B)
- GALNT7 (polypeptide N-acetylgalactosaminyltransferase 7)
- SLC30A1 (solute carrier family 30 member 1)
- RND3 (Rho family GTPase 3)
- DUSP6 (dual specificity phosphatase 6)
- EIF4EBP1 (eukaryotic translation initiation factor 4E binding protein 1)
- PKP2 (plakophilin 2)
- LPIN1 (lipin 1)
- MSMO1 (methylsterol monooxygenase 1)
- SLC7A1 (solute carrier family 7 member 1)
- ST6GALNAC5 (ST6 N-acetylgalactosaminide alpha-2,6-sialyltransferase 5)
- CTSB (cathepsin B)
- CST1 (cystatin SN)
- DUSP10 (dual specificity phosphatase 10)
- BHLHE41 (basic helix-loop-helix family member e41)
- FHL2 (four and a half LIM domains 2)
- UGT2B28 (UDP glucuronosyltransferase family 2 member B28)
- MVP (major vault protein)
- WASHC4 (WASH complex subunit 4)
- FDFT1 (farnesyl-diphosphate farnesyltransferase 1)
- DAB2 (DAB adaptor protein 2)
- PRKAR2B (protein kinase cAMP-dependent type II regulatory subunit beta)
- ABHD4 (abhydrolase domain containing 4, N-acyl phospholipase B)
- MTHFD2 (methylenetetrahydrofolate dehydrogenase (NADP+ dependent) 2, methenyltetrahydrofolate cyclohydrolase)
- SQSTM1 (sequestosome 1)
- ADAT1 (adenosine deaminase tRNA specific 1)

Down-regulated or lower (89):
ANXA2 ANXA6 AZU1 BIRC5 BZW2 CA2 CALR CAV1 CCNA2 CCNB2 CD38 CDC20 CDK1 CDKN2C CENPU CKB CLIC3 COL1A2 COL3A1 COL5A1 CSTA DCN EFEMP1 EFHD1 EIF4A3
ELANE ENPP2 FEN1 FGFR3 FHL1 G0S2 GGH GINS2 H2AX H4C3 HMGB2 HTRA1 ID1 ID3 ITGB1BP1 KCNJ15 KDELR2 LIG1 LRRC17 MAD2L1 MAL MELK MSH6 NID1 NREP
P3H2 PBK PCDH9 PCLAF PDLIM1 PENK PKP1 PLK1 POLE2 POSTN PRC1 PRTN3 PTTG1 RACGAP1 RRM1 RRM2 S100A10 S100P SERPINF1 SKP2 SMC4 SPARCL1 SSRP1 STMN1 SUV39H1
TOP2A TPPP3 TPX2 TREM1 TRIP13 TUBB3 TUBB4B TYMS UBE2C UBE2S UCP2 YKT6 YWHAE ZWINT
